Gene-Expression Failure Impairment Rnaseq Hypoxia 4H GSE159443 1
Mus musculus, Enrichr library RNAseq Automatic GEO Signatures Mouse

Study: GSE159443
Set type: genes differentially expressed between conditions of a GEO RNA-seq study

Up-regulated or higher (250):
Fgfr2, Rpp38, Spry4, Foxo3, Exoc6b, Setd2, Arhgef28, Btbd8, Wdfy1, Zfp609, Zfp78, Ppp1r15b, Lss, Vma22, Zxdc, Tor3a, Fosl2, Mpc1-ps, Tbl2, Thrsp, Rasl11b, Soat1, Zfp729b, Prag1, Dpyd,
Nedd9, Chac1, Atf3, Lonrf1, Zfp623, Ppfibp2, Mxi1, Arhgap20, Taf5l, Dyrk1a, Arid5a, Lpin1, Adm, Cbx8, Eif4b, Ccn1, Mboat2, Pnrc1, Nav3, Mthfd2, Fos, Zfpm2, Angptl2, Smcr8, Fdft1,
Gna13, Rbsn, Ap3s1-ps1, Kbtbd11, Ankrd37, Ak4, Sec16a, Ddit3, Stc2, Flrt3, Atf4, Slc7a5, Lrp5, Gm5446, Pgm2, Nrg3, Gpr19, P4ha1, Kat7, 2610021A01Rik, Has2, Mlip, Hmox1, Egr2, Ddx24,
Dhx8, Pde4b, Flcn, Asns, Zfp788, St6galnac3, Jmy, Pfkfb3, Ccser1, Bhlhe41, Eif3c, Zfp292, Slc7a1, Narf, Srxn1, Gpr61, Zfp30, Kdm2a, Kdm3a, Slc19a2, Egln1, Cyp51, Mrpl45, Plxna4, Sesn2, Atg2b,
Npas4, Epc1, Ddit4, Psph, Arrdc3, Nampt, Sap30, Lonrf3, Dusp1, Dusp8, Iars1, Kdm5b, Zfp395, St7, Hmgcr, Tiparp, Pik3r1, Zfp954, Kdm1a, Mtmr3, Foxj3, Maff, Ier2, Mideas, Zfp407,
Ndrg1, Zfp532, Gla, Egln3, Unc5b, Pvr, Nfil3, Dip2b, Rora, Tet1, Zdhhc9, Scpep1, Pde4d, Zfp780b, Sh2d3c, Cars1, Arih2, Pde4dip, Shisa6, Ciart, Abca1, Ppp1r15a, Adgrl3, Apln, Camk1g,
Smg6, Slc1a4, Aldh18a1, Arl4d, Trim66, Nufip1, Acvr1, Gga2, Siah2, Myo16, Chd2, Rassf1, Gadd45g, Bhlhe40, Spg21, Zbtb21, Per1, Prelid3a, Zfp654, Insig1, Dipk2a, Odc1, Klf7, Nr1d1, Tmem268,
Setbp1, Rnf185, Reps1, Adamtsl1, Klhl11, Errfi1, Hspa14, Cwc25, Ncoa6, Cry2, Rgs2, Dusp16, Appl2, Slc16a1, Armcx4, Prickle2, Srf, Net1, Zfp719, Btbd9, Egr1, Irf2bp2, Rlf, Plau, Seh1l,
Fhl2, Fam53c, Zfyve9, Zfp770, Ppp1r3c, Zbtb2, Zfp948, Ggnbp2, Bltp3a, Tcf20, Ankrd50, Slc38a2, Fbxo42, Ctnnd1, Jun, Arhgap32, Alkbh5, Dnttip2, Kctd16, Zfp248, Stmn4, Vegfa, Ero1a, Ier3, Hk2,
Plod2, Tnfaip3, Mthfd1l, Zfp382, Brap, Gys1, Hilpda, Skil, Ppp1r13b, Smg7, Fam167a, Slc2a1, Trib3, Bcl2l11, Jmjd6, Zfp869, Eif4ebp1, Ppp1r3b, Gpr146, Herpud1, Slc3a2, Per2, Map3k13, Clcn5

Down-regulated or lower (250):
Man1a, Ell2, Gm42878, Jrkl, Zcchc2, Arglu1, Svip, Tmed5, 9330151L19Rik, Thbs3, S100pbp, Smarcd2, Ogfrl1, Ccdc71l, Cox7c-ps1, Tnrc6a, Pnn, Fam120a, Zfp207, Map4k2, Caln1, Hmgn3, Lypla1, Tlcd4, Bicd2,
Gpbp1l1, Cmah, Nxpe3, Zfc3h1, Srp9, Rnf170, mt-Nd2, Igdcc3, Clasrp, Mgat4a, Vma21, Lratd1, Cand2, Ubp1, Coch, Plagl2, Fat4, Crip3, Fam107a, Atg4d, Tmem123, Actl6a, Rnf145, Rhou, Cpeb2,
Gm6710, Fundc1, Jph1, Lpcat1, Ccnj, Eef2k, Zfp276, Shkbp1, Rhbdf1, Fbxo9, Ccnd1, Plcd4, Tlcd3a, Trim36, Dr1, Tor1b, 2810459M11Rik, Dgcr8, Prdm11, Kcnb1, Zfp251, Galnt7, Adcy6, Ifrd1, 1110032F04Rik,
Gm7332, Plekhg2, Ankrd27, Tfdp2, Lrrc45, Styx-ps, Kctd12, Serbp1, Zranb2, Rbmx, Tmem181a, Rc3h1, Txnip, Slc31a2, Cnot6, Pank4, Dtx4, Atp2c1, Espl1, Vmac, Prkaa1, Taf4, Slc16a13, Gpt, Pskh1,
Bbs10, Crebzf, Zdhhc24, Sft2d3, Tril, Lrrc32, Stimate, Ern1, Pou3f3, 2300009A05Rik, Polg, Ttll4, Rap2b, Luc7l3, Flrt2, Far1, Slitrk4, Npl, Zfp326, Chfr, Otud7b, Lfng, L2hgdh, Setd7, Lime1,
Acsl6, Zdhhc20, Srsf2, Pik3cd, Fam53a, Ndp, Sptlc1, Cd160, Rps6kb2, Cdc42se1, Raver2, Fgfrl1, Ccdc190, Kpna4, Zdhhc13, Rsrp1, Spock3, Gm12258, Tusc2, Kcnt1, Nefh, Lmnb1, Edem1, GM20678, Adam1a,
mt-Nd5, Sec14l2, Dnase1l2, Riox2, Mars2, Homez, Heg1, Ythdf3, Tmem198b, Skida1, Ikzf4, Oprl1, Kpna2, Tmem165, Nudt10, Neurod1, Gm38393, Snn, Cers4, Ptch2, Tardbp, Mtmr12, Nudcd2, Gm14434, Podxl,
Eif4e3, Kcnv1, Amot, Sypl1, Abhd14b, Slc45a4, Phtf2, Zkscan8, Krcc1, Gigyf1, Arid3a, Cep126, Celsr3, Vangl2, Cisd2, Gpr155, Tfdp1, Hnrnpa2b1, Sigmar1, Caap1, Mcur1, Mier3, Ltv1, Abcb10, Fbxl3,
Tmem121b, Mrgbp, Pcmtd2, B4galt5, Stx2, Zfp281, Hnrnph1, Rbms1, Ptpn13, Eif5, Gucd1, mt-Nd1, Agbl3, Clcn2, Chmp1b, Pomt2, Snrnp70, Plekha3, Rlig1, Dicer1, Fam222b, Zfp518a, Ahr, Ybx3, Mex3b,
Nabp1, Cemip2, Gabra1, Fubp1, Cilk1, Mtcp1, Nrarp, Ramac, Tmem240, Nrbp2, Srsf5, Atosb, Slc4a7, Rbm10, Kcna2, Cdh11, C1galt1, Slc11a2, Atp6v0a2, Tmeff2, Cmtm6, Arrdc4, Etv4, Fam174a, Rhno1
